# Entecavir (monohydrate)_SW 900

Organism: Homo sapiens
Source: Harmonizome dataset Tahoe Therapeutics Tahoe 100M Perturbation Atlas
Set type: drug perturbation
Association: gene-drug perturbation associations by differential expression of gene following drug perturbation
Measurement: gene expression by RNA-seq

Entecavir (monohydrate) perturbation in SW 900 cell line (Tahoe Therapeutics)

Increased expression (100):
NAMPT, HIF1A, TXNIP, CD109, GPCPD1, NRP1, TMEM156, RUNX2, MAP4K4, PTBP3, ERO1A, ABCA1, RICTOR, UBR5, B4GALT5, CCNL1, UGCG, RTN4, FNDC3B, WDR26, FBXL5, RB1CC1, P4HA1, PTPN12, SPRED2,
SLC20A1, RNF145, MIS18BP1, PELO, ARHGEF12, SSBP2, LIFR, UBA6, SMURF2, MCTP2, HELZ, ADD3, ESYT2, ITGB5, FAM13A, CAB39, SREK1, SPRED1, HS2ST1, ERBIN, NPC1, USP12, PRPF8, COPA, SEC23A,
UBE2H, CD46, TENT2, TM9SF3, GOLPH3, LRP5, MAP3K2, RBM39, ARID2, EWSR1, ETNK1, NPEPPS, RBPJ, PDE8A, FBXO32, ZNF292, SMOX, PTPN14, SNX13, RNF24, ABCA5, CORO1C, TMEM87A, SOS1, DIAPH3,
PLOD2, PRELID2, ZMYM2, KMT2E, MNAT1, AFDN, TXNRD1, MAP3K9, AHR, PIP4K2A, SETD5, HNRNPLL, RAB8B, DUSP5, PTPRE, PNISR, CCNJL, CDC73, PCBP2, MSN, ATL2, ARL5B, RCOR3, PTBP2, AVL9

Decreased expression (100):
- HSPA5 (heat shock protein family A (Hsp70) member 5)
- HSP90B1 (heat shock protein 90 beta family member 1)
- GAPDH (glyceraldehyde-3-phosphate dehydrogenase)
- PTMA (prothymosin alpha)
- PTGS2 (prostaglandin-endoperoxide synthase 2)
- NRG1 (neuregulin 1)
- SQSTM1 (sequestosome 1)
- CANX (calnexin)
- VIM (vimentin)
- S100A6 (S100 calcium binding protein A6)
- HSP90AA1 (heat shock protein 90 alpha family class A member 1)
- CXCL8 (C-X-C motif chemokine ligand 8)
- FN1 (fibronectin 1)
- TMSB10 (thymosin beta 10)
- HLA-B (major histocompatibility complex, class I, B)
- HMGA2 (high mobility group AT-hook 2)
- ATP1B1 (ATPase Na+/K+ transporting subunit beta 1)
- TMSB4X (thymosin beta 4 X-linked)
- ASPH (aspartate beta-hydroxylase)
- TPT1 (tumor protein, translationally-controlled 1)
- FTL (ferritin light chain)
- ZSWIM6 (zinc finger SWIM-type containing 6)
- ENO1 (enolase 1)
- EXT1 (exostosin glycosyltransferase 1)
- RPS27A (ribosomal protein S27a)
- RACK1 (receptor for activated C kinase 1)
- RPL26 (ribosomal protein L26)
- MT2A (metallothionein 2A)
- ACTG1 (actin gamma 1)
- SLC5A3 (solute carrier family 5 member 3)
- INTS6 (integrator complex subunit 6)
- HSP90AB1 (heat shock protein 90 alpha family class B member 1)
- NPM1 (nucleophosmin 1)
- UBC (ubiquitin C)
- S100A10 (S100 calcium binding protein A10)
- RPS8 (ribosomal protein S8)
- AEBP2 (AE binding protein 2)
- RPL37A (ribosomal protein L37a)
- ABL2 (ABL proto-oncogene 2, non-receptor tyrosine kinase)
- LIMCH1 (LIM and calponin homology domains 1)
- TM4SF1 (transmembrane 4 L six family member 1)
- GBE1 (1,4-alpha-glucan branching enzyme 1)
- CALR (calreticulin)
- PALLD (palladin, cytoskeletal associated protein)
- VCL (vinculin)
- RPLP1 (ribosomal protein lateral stalk subunit P1)
- RPS12 (ribosomal protein S12)
- SFTPA2 (surfactant protein A2)
- ERRFI1 (ERBB receptor feedback inhibitor 1)
- IER3 (immediate early response 3)
- RAI14 (retinoic acid induced 14)
- NAP1L1 (nucleosome assembly protein 1 like 1)
- AHNAK (AHNAK nucleoprotein)
- CYP1B1 (cytochrome P450 family 1 subfamily B member 1)
- RPL31 (ribosomal protein L31)
- RPS24 (ribosomal protein S24)
- ARL6IP1 (ARL6 interacting reticulophagy regulator 1)
- TFPI2 (tissue factor pathway inhibitor 2)
- LRRC23 (leucine rich repeat containing 23)
- LMNA (lamin A/C)
- B2M (beta-2-microglobulin)
- APBB2 (amyloid beta precursor protein binding family B member 2)
- KCNMA1 (potassium calcium-activated channel subfamily M alpha 1)
- RPL38 (ribosomal protein L38)
- ITGA2 (integrin subunit alpha 2)
- PDIA4 (protein disulfide isomerase family A member 4)
- RPL9 (ribosomal protein L9)
- SERPINE2 (serpin family E member 2)
- RPL34 (ribosomal protein L34)
- H1-0 (H1.0 linker histone)
- BZW1 (basic leucine zipper and W2 domains 1)
- HDLBP (high density lipoprotein binding protein)
- RPL37 (ribosomal protein L37)
- RPS6 (ribosomal protein S6)
- RPS19 (ribosomal protein S19)
- SLC38A2 (solute carrier family 38 member 2)
- GNAS (GNAS complex locus)
- SPDYA (speedy/RINGO cell cycle regulator family member A)
- RPS29 (ribosomal protein S29)
- SLC25A37 (solute carrier family 25 member 37)
- SEMA4A (semaphorin 4A)
- RPL35A (ribosomal protein L35a)
- RPS5 (ribosomal protein S5)
- HMGA1 (high mobility group AT-hook 1)
- MTDH (metadherin)
- IRF2BP2 (interferon regulatory factor 2 binding protein 2)
- MRPS6 (mitochondrial ribosomal protein S6)
- RPS27 (ribosomal protein S27)
- RPS3 (ribosomal protein S3)
- POTEF (POTE ankyrin domain family member F)
- TRIO (trio Rho guanine nucleotide exchange factor)
- SOX4 (SRY-box transcription factor 4)
- IFI6 (interferon alpha inducible protein 6)
- RPL19 (ribosomal protein L19)
- DCBLD2 (discoidin, CUB and LCCL domain containing 2)
- ZC3HAV1 (zinc finger CCCH-type containing, antiviral 1)
- RABGEF1 (RAB guanine nucleotide exchange factor 1)
- S100A9 (S100 calcium binding protein A9)
- ASH1L (ASH1 like histone lysine methyltransferase)
- RPS21 (ribosomal protein S21)
